Gene list: pimasertib
Species: Homo sapiens
Database: Harmonizome dataset LINCS L1000 CMAP Chemical Perturbation Consensus Signatures
Set type: small molecule perturbation
Association: gene-small molecule associations by differential expression of gene following small molecule perturbation
Measurement: gene expression by L1000 assay

Increased expression (261):
ABHD6, CAST, TCTN1, PNMT, PLSCR3, PRKCQ, LEF1, SPOCK2, SHFL, CAMK2N1, CPEB1, KIF1A, TBCA, SYT11, PIP5K1B, LBH, FAS, SLC12A7, SLC12A1, GATM, FEM1C, SPAM1, ADTRP, FMO4, FLT3LG,
EPCIP, EDF1, PDZD8, SOCS2, OPTN, NSG1, GOT2, ASPA, PDP1, ABI3BP, RASA1, HK1, NDUFAF3, EHD4, TMEM8B, CXCR4, POU4F1, ABCA5, DIRAS3, CCNT1, GALT, HABP4, ERAP1, JMJD7, NR2E1,
PDIA5, RAB4B, LIPC, NUDCD3, LOXL1, DNAJC16, HOXD10, NAA80, SORD, UQCRQ, P2RX4, WAS, NAT2, BAAT, SLC22A11, PSMD9, GH1, CNP, KCTD7, TCP11L1, DERA, CRK, HOXB13, SLC6A1, AUTS2,
UGT2B15, PSG5, NDRG4, COX7C, RETREG1, RABAC1, UGT2B17, HSD11B1, SMARCA1, GH2, CORO2A, HOXB7, BCL2L13, ATP6V0E2, JAKMIP2, ARL8B, ETNPPL, TNFSF18, CSPG5, VIPR1, HLA-A, EPHB6, ZNF189, EDDM3A, TSC22D2,
VAMP3, SEMA5A, SKAP2, YJU2B, CCR7, BLVRB, ACSM3, AQP2, ADRB2, CLBA1, KDM4A, LRRC31, RCL1, RAB3A, PDGFA, PMP2, MSX1, NDUFS7, CEACAM4, BMP4, ATXN2, LAMA3, REXO2, FLRT3, CNTNAP2,
RHOG, XIC, NIT2, LUZP4, CIB1, CTSH, ADD2, ACAA1, PPP2R3A, CYFIP2, UGT2B28, SLC4A4, BEX4, CDK20, DNAJC2, GLYAT, RAB11FIP5, MAT1A, NECAP2, SH3BGR, KLHL36, HPD, POR, ADAM10, SLC25A11,
ABHD2, KIF2A, FAM131B, STAP2, SLC22A2, CLIP2, INHA, ARPP19, HSPA1L, DCP1A, HMGCS2, EPHA4, LRRC19, PYGL, TMEM147, AHCYL1, NMU, CNOT2, BBOX1, DYRK4, FBLN5, ACSL6, NPEPL1, S100A13, HRK,
HP, OSBPL11, ME2, ECEL1, MAF, RAPSN, PNP, TAF10, SLC4A3, PJA2, ISG20, WDR41, DTNA, LRCH4, EDEM1, TPM1, SELL, SLC2A6, ZKSCAN1, KLF3-AS1, PPID, NEIL1, SGCB, FGG, OR7A5,
RAB17, COASY, TAF6, SLC16A10, ADCY2, SLC35D1, RPS6KA2, KLHDC10, DNAJC12, GAP43, RNF10, SLC16A4, GLDC, NFE2L2, BCAS1, SYT13, STOML1, USH1C, GRIA3, R3HDM2, GPR161, ARFGAP2, APBB3, SOD2, EMID1,
HINT1, LY9, PSMB7, DENND1C, NCOA1, NCOA4, ZFAND5, MYD88, GPBP1L1, GYPC, MOXD1, AQP9, CERS2, GNG3, PRUNE2, CHMP2A, ARHGEF18, FAM169A, PTPRR, FAIM2, TMEM268, FBXL7, WASL, NELFCD, ARFRP1,
TSHB, SPG21, ATP5IF1, TFPI2, PRSS8, RIGI, CTNNA2, SPCS1, GPRASP1, C11orf21, BRD3

Decreased expression (341):
PRKCH TUBB6 TSPAN4 C2CD5 STUB1 ADGRE5 LHX1 AOC3 BTBD3 CASQ2 PCNA TUBGCP3 NBEA CBLN1 RAB4A COQ8A LPAR2 AGL RPL4 KIFC1 MYT1L RPS5 HMGA2 VANGL1 LEP
ACTG2 KRT84 TIAM1 NCAPH PLK1 GPR85 WDHD1 MFAP5 CASP7 KIF11 BORA PRR4 CYP1A1 HJURP RFXAP TAF5L KIF15 NCAPG2 TMPRSS4 PIK3C2B STATH CSTF2 EOGT TNN ZNF85
DNA2 CENPI DARS2 SSTR2 ERCC3 ESPL1 CSN3 CD40 NEB HEATR6 LRP12 SMTN KIF20B CENPM ADIPOQ IDE WDR3 SFN SLC26A4 CENPF MEF2C TNNT3 PLK4 KIF18A DUSP2
GINS4 CDKAL1 DPT UPK1B NEIL3 ASF1B NTHL1 ABI2 KIF23 NKAIN1 POLR3F BUB1 HTR1E ANO2 SYNPO2L MCM10 KIAA0753 EXT1 MCM6 FEN1 NEK2 URB2 TNNT1 HCRTR2 NR0B2
KIF22 IPO8 BCL2L2 CENPA TROAP RRS1 SLC6A6 CGREF1 PABPC1 ZNF234 KIAA0586 DKC1 CCDC33 TMSB10 MGAT5 DSG2 PDIA2 DSCC1 PAX9 ATP6V1B1 EIF5A2 DCUN1D4 DDX18 PLXNA2 NHLRC2
MAP7D3 WASF3 ACVR2B LGALS3 FUT9 PDLIM3 GZMB ASPM MRPL36 SNRNP200 CDCA3 ESRP2 PRB4 THOC1 AGTR1 NR1H3 GABRG3 SLITRK5 CEP72 GJC1 TDRD3 SNX1 RASSF9 EXO1 POLQ
MCMBP CDV3 ITGAV KCTD12 CRYBG3 LRBA PDGFRL LIFR G6PD RHBDL1 IARS2 NCAPD3 GTF3A CNTRL MYOC OR2W1 MMRN1 PPFIA4 PDE1C GDAP1 ATP1B4 HSF4 GOSR1 ADH7 PPP1R12B
CENPE ATF7 CNN1 GCHFR FHL1 MYOZ3 ABCC5 CDHR1 CHRDL1 IFNA16 PCGF3 EIF3D FXYD2 DEK COXFA4L2 RBL1 SMYD3 ZNF492 LPO CDC25B SNRNP25 TNNC2 RNF115 RFC4 MAPKAPK5
ADAMTSL4 SEMA3F DUSP6 CEP76 CD70 LRP5 NLRP3 ADAM30 MSH2 EIF2S1 BATF PROSER1 NCALD ACP5 SUCLA2 NSD2 KPNA5 PRKY BCOR DACH1 IFNG PREX2 GDAP1L1 FCGR2B RPS6KA3
POGLUT2 UBR7 ZNF395 DIS3 NFATC3 PITPNB CHAF1A ETV4 MAN1A2 PHTF1 CNTLN NMBR PHB1 OR7E24 MON1B DEPDC1B ZSCAN31 RAVER2 ATP2A1 GTSE1 PLIN1 ARGLU1 ICOS CEP131 CNOT9
MED4 NUCLEOLIN F2RL3 CRTAM SLC25A21 RARB TNNI2 INTS7 HCRT ADAM20 MYL11 ITIH5 NME1 SETMAR CPA4 APOLD1 DES FBXO5 UCHL3 KERA MKI67 KIAA0408 GPSM2 PART1 ST18
ATP2B2 ITGB1BP2 PYGM UTP18 SRGAP3 GMDS ZNF34 TXNRD1 DMD MGAT2 TEDC2 SNRPB BTC SNRPA ZNF142 CC2D2B HLTF STARD8 RAD51C KRT18 KCNK1 AGBL5 CFTR NUDT15 CEP192
GABRA6 KRT36 DOK2 GAN FNDC3A ADAM9 INCENP IL4 ZNF814 DCX E2F8 ASPHD1 KRT14 GFI1 KCTD20 SORBS1 KRTAP1-3 XRCC6 C2orf68 CHD2 FZD5 TRAIP ZNF423 CLPTM1 E2F6
DNAJC4 H2AC25 DNAI2 CHAF1B PPP1R16B HNRNPA3 ANKS1A SMC4 SPRY2 NF2 RPL39L TIMM8A SLCO4A1 ATAD2 ILF2 METTL13
